Set: deferoxamine-3417
Species: Homo sapiens
Database: Harmonizome dataset CMAP Signatures of Differentially Expressed Genes for Small Molecules
Set type: small molecule perturbation
Association: gene-small molecule associations by differential expression of gene following small molecule perturbation
Measurement: gene expression by microarray

Increased expression (99):
- LOC399491
- FABP6 (fatty acid binding protein 6)
- AKAP7 (A-kinase anchoring protein 7)
- TCHH (trichohyalin)
- ENPP4 (ectonucleotide pyrophosphatase/phosphodiesterase 4)
- ALDH7A1 (aldehyde dehydrogenase 7 family member A1)
- SFXN3 (sideroflexin 3)
- HOXB2 (homeobox B2)
- NR6A1 (nuclear receptor subfamily 6 group A member 1)
- SIGLEC8 (sialic acid binding Ig like lectin 8)
- DAPK3 (death associated protein kinase 3)
- SORBS3 (sorbin and SH3 domain containing 3)
- CYRIB (CYFIP related Rac1 interactor B)
- ZC3H7B (zinc finger CCCH-type containing 7B)
- RTEL1 (regulator of telomere elongation helicase 1)
- IQCE (IQ motif containing E)
- STX2 (syntaxin 2)
- PDE6B (phosphodiesterase 6B)
- GYPB (glycophorin B (MNS blood group))
- OR12D2 (olfactory receptor family 12 subfamily D member 2)
- CEMP1 (cementum protein 1)
- TTC38 (tetratricopeptide repeat domain 38)
- ZNF639 (zinc finger protein 639)
- TOP3A (DNA topoisomerase III alpha)
- LTBP4 (latent transforming growth factor beta binding protein 4)
- OAS2 (2'-5'-oligoadenylate synthetase 2)
- GNG7 (G protein subunit gamma 7)
- CAMK2G (calcium/calmodulin dependent protein kinase II gamma)
- MIA2 (MIA SH3 domain ER export factor 2)
- SLC48A1 (solute carrier family 48 member 1)
- CYP1A2 (cytochrome P450 family 1 subfamily A member 2)
- CEACAM4 (CEA cell adhesion molecule 4)
- PPIL2 (peptidylprolyl isomerase like 2)
- SFTPB (surfactant protein B)
- C11orf16 (chromosome 11 open reading frame 16)
- RNF43 (ring finger protein 43)
- COA1 (cytochrome c oxidase assembly factor 1)
- PMCHL1 (pro-melanin concentrating hormone like 1 (pseudogene))
- S100A13 (S100 calcium binding protein A13)
- ELP6 (elongator acetyltransferase complex subunit 6)
- PTCRA (pre T cell antigen receptor alpha)
- OAS3 (2'-5'-oligoadenylate synthetase 3)
- GNAO1 (G protein subunit alpha o1)
- BTBD7 (BTB domain containing 7)
- H4C6 (H4 clustered histone 6)
- SCAI (suppressor of cancer cell invasion)
- EMCN (endomucin)
- HBS1L (HBS1 like translational GTPase)
- APOD (apolipoprotein D)
- AK2 (adenylate kinase 2)
- ANKRD2 (ankyrin repeat domain 2)
- GYG2 (glycogenin 2)
- FGF2 (fibroblast growth factor 2)
- ATM (ATM serine/threonine kinase)
- ZNF444 (zinc finger protein 444)
- IL22 (interleukin 22)
- TECPR2 (tectonin beta-propeller repeat containing 2)
- SLC12A5 (solute carrier family 12 member 5)
- DDR1-DT (DDR1 divergent transcript)
- EMID1 (EMI domain containing 1)
- PACS1 (phosphofurin acidic cluster sorting protein 1)
- HBEGF (heparin binding EGF like growth factor)
- RGS10 (regulator of G protein signaling 10)
- MUC1 (mucin 1, cell surface associated)
- CLEC11A (C-type lectin domain containing 11A)
- IFNAR1 (interferon alpha and beta receptor subunit 1)
- S100A4 (S100 calcium binding protein A4)
- SLC1A4 (solute carrier family 1 member 4)
- ZNF492 (zinc finger protein 492)
- TGFBR3 (transforming growth factor beta receptor 3)
- VAMP2 (vesicle associated membrane protein 2)
- TMF1 (TATA element modulatory factor 1)
- ZMYM4 (zinc finger MYM-type containing 4)
- UPK3B (uroplakin 3B)
- TOP3B (DNA topoisomerase III beta)
- PIM2 (Pim-2 proto-oncogene, serine/threonine kinase)
- HPS1 (HPS1 biogenesis of lysosomal organelles complex 3 subunit 1)
- ACAA2 (acetyl-CoA acyltransferase 2)
- JRK (Jrk helix-turn-helix protein)
- SUZ12P1 (SUZ12 pseudogene 1)
- RECQL5 (RecQ like helicase 5)
- ZNF16 (zinc finger protein 16)
- ADAP2 (ArfGAP with dual PH domains 2)
- PRAMEF11 (PRAME family member 11)
- SPHK2 (sphingosine kinase 2)
- TNFRSF9 (TNF receptor superfamily member 9)
- PLEKHO2 (pleckstrin homology domain containing O2)
- NFATC3 (nuclear factor of activated T cells 3)
- RAB3IL1 (RAB3A interacting protein like 1)
- ISG20 (interferon stimulated exonuclease gene 20)
- SLC12A4 (solute carrier family 12 member 4)
- WLS (Wnt ligand secretion mediator)
- RYR2 (ryanodine receptor 2)
- SPG21 (SPG21 abhydrolase domain containing, maspardin)
- GLRX3 (glutaredoxin 3)
- GRM1 (glutamate metabotropic receptor 1)
- MCF2L (MCF.2 cell line derived transforming sequence like)
- CDKN2A (cyclin dependent kinase inhibitor 2A)
- SPTLC3 (serine palmitoyltransferase long chain base subunit 3)

Decreased expression (96):
- IL15RA (interleukin 15 receptor subunit alpha)
- ZNF324 (zinc finger protein 324)
- DNAJC17 (DnaJ heat shock protein family (Hsp40) member C17)
- ZCWPW1 (zinc finger CW-type and PWWP domain containing 1)
- KRABD4 (KRAB domain containing 4)
- DHRS11 (dehydrogenase/reductase 11)
- RAD54L (RAD54 like)
- PNPO (pyridoxamine 5'-phosphate oxidase)
- RAB5B (RAB5B, member RAS oncogene family)
- TXNRD3 (thioredoxin reductase 3)
- TRMT13 (tRNA methyltransferase 13)
- TRAF2 (TNF receptor associated factor 2)
- ZNF468 (zinc finger protein 468)
- ZNF573 (zinc finger protein 573)
- SLC25A23 (solute carrier family 25 member 23)
- IRF9 (interferon regulatory factor 9)
- ARMC6 (armadillo repeat containing 6)
- JMJD4 (jumonji domain containing 4)
- GTPBP2 (GTP binding protein 2)
- TEDC2 (tubulin epsilon and delta complex 2)
- RNF2 (ring finger protein 2)
- SNAPC2 (small nuclear RNA activating complex polypeptide 2)
- POLD1 (DNA polymerase delta 1, catalytic subunit)
- WDR25 (WD repeat domain 25)
- NPM3 (nucleophosmin/nucleoplasmin 3)
- RAPGEFL1 (Rap guanine nucleotide exchange factor like 1)
- ZNF350 (zinc finger protein 350)
- SOWAHC (sosondowah ankyrin repeat domain family member C)
- GOLGA8B (golgin A8 family member B)
- BTF3P12 (basic transcription factor 3 pseudogene 12)
- TRIP10 (thyroid hormone receptor interactor 10)
- CCDC88C (coiled-coil and HOOK domain protein 88C)
- IGFBP6 (insulin like growth factor binding protein 6)
- FURIN (furin, paired basic amino acid cleaving enzyme)
- ATG2B (autophagy related 2B)
- RNF170 (ring finger protein 170)
- PTTG3P (pituitary tumor-transforming 3, pseudogene)
- LSM14B (LSM family member 14B)
- LMBR1L (limb development membrane protein 1 like)
- NBAS (NBAS subunit of NRZ tethering complex)
- ATF7IP2 (activating transcription factor 7 interacting protein 2)
- PKN1 (protein kinase N1)
- LRIG1 (leucine rich repeats and immunoglobulin like domains 1)
- KREMEN2 (kringle containing transmembrane protein 2)
- TIMM50 (translocase of inner mitochondrial membrane 50)
- CGREF1 (cell growth regulator with EF-hand domain 1)
- CTC1 (CST telomere replication complex component 1)
- POLR2F (RNA polymerase II, I and III subunit F)
- TSPYL2 (TSPY like 2)
- PEX12 (peroxisomal biogenesis factor 12)
- CTDNEP1 (CTD nuclear envelope phosphatase 1)
- TRAPPC14 (trafficking protein particle complex subunit 14)
- NKAIN1 (sodium/potassium transporting ATPase interacting 1)
- LRRC61 (leucine rich repeat containing 61)
- NR2C2 (nuclear receptor subfamily 2 group C member 2)
- SUV39H1 (SUV39H1 histone lysine methyltransferase)
- MUL1 (mitochondrial E3 ubiquitin protein ligase 1)
- CIRSR (corepressor of RBPJ and splicing regulator)
- LIG4 (DNA ligase 4)
- SUN2 (Sad1 and UNC84 domain containing 2)
- AGO1 (argonaute RISC component 1)
- TTBK2 (tau tubulin kinase 2)
- LRRC8E (leucine rich repeat containing 8 VRAC subunit E)
- ASPHD1 (aspartate beta-hydroxylase domain containing 1)
- KRT13 (keratin 13)
- ZNF205 (zinc finger protein 205)
- BIN3 (bridging integrator 3)
- WASHC5 (WASH complex subunit 5)
- AGPAT3 (1-acylglycerol-3-phosphate O-acyltransferase 3)
- OLFML3 (olfactomedin like 3)
- ARFGAP1 (ARF GTPase activating protein 1)
- SRD5A3 (steroid 5 alpha-reductase 3)
- GMEB1 (glucocorticoid modulatory element binding protein 1)
- BCL9 (BCL9 transcription coactivator)
- C14orf93 (chromosome 14 open reading frame 93)
- LHFPL2 (LHFPL tetraspan subfamily member 2)
- PRRG2 (proline rich and Gla domain 2)
- DDX6 (DEAD-box helicase 6)
- ZNF322P1 (zinc finger protein 322 pseudogene 1)
- ANKRD36 (ankyrin repeat domain 36)
- RANGRF (RAN guanine nucleotide release factor)
- GAREM1 (GRB2 associated regulator of MAPK1 subtype 1)
- CCDC9 (coiled-coil domain containing 9)
- GMIP (GEM interacting protein)
- HIRA (histone cell cycle regulator)
- BTBD3 (BTB domain containing 3)
- TRAPPC13 (trafficking protein particle complex subunit 13)
- ATG16L1 (autophagy related 16 like 1)
- ARHGEF3 (Rho guanine nucleotide exchange factor 3)
- NCBP3 (nuclear cap binding subunit 3)
- LRP5L (LDL receptor related protein 5 like (pseudogene))
- CDC42EP2 (CDC42 effector protein 2)
- FKBP10 (FKBP prolyl isomerase 10)
- COCH (cochlin)
- CARD8 (caspase recruitment domain family member 8)
- ZNF282 (zinc finger protein 282)
